Organism: Homo sapiens
Source: Enrichr library LINCS L1000 Chem Pert
Set type: genes differentially expressed after treatment with a drug or compound
Resource: https://clue.io/

Up-regulated or higher (87):
IL17RB, ITGB3BP, NRIP3, RGS9, LOC100507619, OSBPL7, PPFIBP2, TBC1D1, MKNK1, NPHS1, ABCC5, TAPBPL, NPDC1, TANC2, NOX4, PGAM1, KCNA5, NRXN3, LILRB3, CACNA1I, NPRL3, MAPRE3, DTNA, IL16, IL12A,
EGFR, NPHS2, ITGA2B, TM9SF1, VPS26C, ERBB3, CYP2W1, IDUA, CLPP, DAPK1, KNG1, DHX38, PACC1, COL4A3, CTNNAL1, CEP104, CPD, L1CAM, ZBTB24, CTBP2, PCLAF, NPAS1, SYNRG, KIF15, IL13RA1,
LEPR, ZWINT, ITIH3, PRPF18, TDRD3, NOX1, KCNQ2, INO80B, PTGES, EPS15, HUNK, TALDO1, EAPP, TAF4, CAPN10, ACO2, NPAS2, KCND3, KAZN, ADAMTS8, KDM4A, JMJD7, PPIA, ARHGEF10, KCNC3,
ANAPC5, FAM234B, MVB12B, PTPN21, HNRNPA3, HTR5A, AAGAB, C1orf56, PSMD10, ANKRA2, CYP2E1, HAVCR1

Down-regulated or lower (86):
- GORASP2 (golgi reassembly stacking protein 2)
- CIRBP (cold inducible RNA binding protein)
- CCZ1 (CCZ1 vacuolar protein trafficking and biogenesis associated)
- CEP83 (centrosomal protein 83)
- CD7 (CD7 molecule)
- PIN1 (peptidylprolyl cis/trans isomerase, NIMA-interacting 1)
- FXYD5 (FXYD domain containing ion transport regulator 5)
- WNT6 (Wnt family member 6)
- ATP4A (ATPase H+/K+ transporting subunit alpha)
- DSCR4 (Down syndrome critical region 4)
- HADH (hydroxyacyl-CoA dehydrogenase)
- BCLAF1 (BCL2 associated transcription factor 1)
- H4C4 (H4 clustered histone 4)
- POLE2 (DNA polymerase epsilon 2, accessory subunit)
- CIB2 (calcium and integrin binding family member 2)
- PSME3IP1 (proteasome activator subunit 3 interacting protein 1)
- HTR3A (5-hydroxytryptamine receptor 3A)
- DR1 (down-regulator of transcription 1)
- GAPDH (glyceraldehyde-3-phosphate dehydrogenase)
- RAB27A (RAB27A, member RAS oncogene family)
- CHD3 (chromodomain helicase DNA binding protein 3)
- METRN (meteorin, glial cell differentiation regulator)
- CROCC (ciliary rootlet coiled-coil, rootletin)
- ELK4 (ETS transcription factor ELK4)
- EEF1D (eukaryotic translation elongation factor 1 delta)
- BTF3 (basic transcription factor 3)
- CPNE3 (copine 3)
- EPB41L1 (erythrocyte membrane protein band 4.1 like 1)
- DHRS2 (dehydrogenase/reductase 2)
- MRPS16 (mitochondrial ribosomal protein S16)
- ERBB2 (erb-b2 receptor tyrosine kinase 2)
- FBXO9 (F-box protein 9)
- TMEM230 (transmembrane protein 230)
- TMCO1 (transmembrane and coiled-coil domains 1)
- FBLN5 (fibulin 5)
- CENPM (centromere protein M)
- BLVRA (biliverdin reductase A)
- COG7 (component of oligomeric golgi complex 7)
- HTR2C (5-hydroxytryptamine receptor 2C)
- DUSP4 (dual specificity phosphatase 4)
- BFAR (bifunctional apoptosis regulator)
- YJU2 (YJU2 splicing factor homolog)
- CMPK1 (cytidine/uridine monophosphate kinase 1)
- CD207 (CD207 molecule)
- ARAP2 (ArfGAP with RhoGAP domain, ankyrin repeat and PH domain 2)
- NOP14-AS1 (NOP14 antisense RNA 1)
- BACE2 (beta-secretase 2)
- NPEPL1 (aminopeptidase like 1)
- ALDH4A1 (aldehyde dehydrogenase 4 family member A1)
- NALF2 (NALCN channel auxiliary factor 2)
- ASMT (acetylserotonin O-methyltransferase)
- AMZ2 (archaelysin family metallopeptidase 2)
- CASP10 (caspase 10)
- AKR1C1 (aldo-keto reductase family 1 member C1)
- MAPKAPK2 (MAPK activated protein kinase 2)
- CDC45 (cell division cycle 45)
- GBE1 (1,4-alpha-glucan branching enzyme 1)
- OPLAH (5-oxoprolinase, ATP-hydrolysing)
- PLXND1 (plexin D1)
- CASP2 (caspase 2)
- DSP (desmoplakin)
- DRAP1 (DR1 associated protein 1)
- BRCA2 (BRCA2 DNA repair associated)
- EBP (EBP cholestenol delta-isomerase)
- CXCR3 (C-X-C motif chemokine receptor 3)
- CDH2 (cadherin 2)
- DRD1 (dopamine receptor D1)
- BABAM2 (BRISC and BRCA1 A complex member 2)
- CISD1 (CDGSH iron sulfur domain 1)
- ADRB2 (adrenoceptor beta 2)
- C6orf62 (chromosome 6 open reading frame 62)
- RRN3 (RNA polymerase I transcription factor RRN3)
- CGA (glycoprotein hormones, alpha polypeptide)
- TFDP1 (transcription factor Dp-1)
- RETREG2 (reticulophagy regulator family member 2)
- TOR4A (torsin family 4 member A)
- GH1 (growth hormone 1)
- ASGR2 (asialoglycoprotein receptor 2)
- CHEK2 (checkpoint kinase 2)
- CACNB1 (calcium voltage-gated channel auxiliary subunit beta 1)
- TICAM1 (TIR domain containing adaptor molecule 1)
- NFE2L2 (NFE2 like bZIP transcription factor 2)
- ARL4C (ARF like GTPase 4C)
- WIPI1 (WD repeat domain, phosphoinositide interacting 1)
- APOC4 (apolipoprotein C4)
- IL27RA (interleukin 27 receptor subunit alpha)

Set: CPC008 MCF7 24H-ncgc00166395-02-10.0
